# Sulfisoxazole_SW 900

Organism: Homo sapiens
Source: Harmonizome dataset Tahoe Therapeutics Tahoe 100M Perturbation Atlas
Set type: drug perturbation
Association: gene-drug perturbation associations by differential expression of gene following drug perturbation
Measurement: gene expression by RNA-seq

Sulfisoxazole perturbation in SW 900 cell line (Tahoe Therapeutics)

Increased expression (100):
- FTH1 (ferritin heavy chain 1)
- AKAP12 (A-kinase anchoring protein 12)
- STC2 (stanniocalcin 2)
- ASPH (aspartate beta-hydroxylase)
- HIPK2 (homeodomain interacting protein kinase 2)
- DCBLD2 (discoidin, CUB and LCCL domain containing 2)
- ATP2B1 (ATPase plasma membrane Ca2+ transporting 1)
- PITPNC1 (phosphatidylinositol transfer protein cytoplasmic 1)
- MYH9 (myosin heavy chain 9)
- TBC1D8 (TBC1 domain family member 8)
- PRRC2C (proline rich coiled-coil 2C)
- MT2A (metallothionein 2A)
- ENO2 (enolase 2)
- VEGFA (vascular endothelial growth factor A)
- HLA-B (major histocompatibility complex, class I, B)
- CRIM1 (cysteine rich transmembrane BMP regulator 1)
- BASP1 (brain abundant membrane attached signal protein 1)
- SRRM2 (serine/arginine repetitive matrix 2)
- AREG (amphiregulin)
- APLP2 (amyloid beta precursor like protein 2)
- PPP1R15A (protein phosphatase 1 regulatory subunit 15A)
- ERO1A (endoplasmic reticulum oxidoreductase 1 alpha)
- VIM (vimentin)
- HSP90AB1 (heat shock protein 90 alpha family class B member 1)
- NPAS2 (neuronal PAS domain protein 2)
- WWTR1 (WW domain containing transcription regulator 1)
- LMNA (lamin A/C)
- TMSB10 (thymosin beta 10)
- GRB10 (growth factor receptor bound protein 10)
- CD55 (CD55 molecule (Cromer blood group))
- TFPI (tissue factor pathway inhibitor)
- NTN4 (netrin 4)
- FLNA (filamin A)
- NR3C1 (nuclear receptor subfamily 3 group C member 1)
- PLOD2 (procollagen-lysine,2-oxoglutarate 5-dioxygenase 2)
- LTBP1 (latent transforming growth factor beta binding protein 1)
- SLC6A6 (solute carrier family 6 member 6)
- KCNMA1 (potassium calcium-activated channel subfamily M alpha 1)
- FLNB (filamin B)
- SHB (SH2 domain containing adaptor protein B)
- RPS6 (ribosomal protein S6)
- ANGPTL4 (angiopoietin like 4)
- PPFIBP1 (PPFIB scaffold protein 1)
- ENO1 (enolase 1)
- DST (dystonin)
- DHFR (dihydrofolate reductase)
- KLF7 (KLF transcription factor 7)
- RBM39 (RNA binding motif protein 39)
- ZSWIM6 (zinc finger SWIM-type containing 6)
- DOCK5 (dedicator of cytokinesis 5)
- PRELID2 (PRELI domain containing 2)
- SOX9 (SRY-box transcription factor 9)
- RBM25 (RNA binding motif protein 25)
- EZR (ezrin)
- PLEC (plectin)
- NCOR2 (nuclear receptor corepressor 2)
- RPS12 (ribosomal protein S12)
- SMAD3 (SMAD family member 3)
- PTMA (prothymosin alpha)
- LOC112694756 (uncharaterized LOC112694756)
- EXT1 (exostosin glycosyltransferase 1)
- SMYD3 (SET and MYND domain containing 3)
- MACF1 (microtubule actin crosslinking factor 1)
- SLC38A2 (solute carrier family 38 member 2)
- SVIL (supervillin)
- HLA-A (major histocompatibility complex, class I, A)
- EGFR (epidermal growth factor receptor)
- ABLIM1 (actin binding LIM protein 1)
- LHFPL2 (LHFPL tetraspan subfamily member 2)
- NDRG1 (N-myc downstream regulated 1)
- HSP90AA1 (heat shock protein 90 alpha family class A member 1)
- PAG1 (phosphoprotein membrane anchor with glycosphingolipid microdomains 1)
- OGA (O-GlcNAcase)
- SEPTIN9 (septin 9)
- MLPH (melanophilin)
- MAPKAPK2 (MAPK activated protein kinase 2)
- EGR1 (early growth response 1)
- RPL4 (ribosomal protein L4)
- BOD1L1 (biorientation of chromosomes in cell division 1 like 1)
- GOLGA4 (golgin A4)
- ERRFI1 (ERBB receptor feedback inhibitor 1)
- NHS (NHS actin remodeling regulator)
- VEGFC (vascular endothelial growth factor C)
- RABGEF1 (RAB guanine nucleotide exchange factor 1)
- TANC2 (tetratricopeptide repeat, ankyrin repeat and coiled-coil containing 2)
- ESYT2 (extended synaptotagmin 2)
- NRP1 (neuropilin 1)
- FOSB (FosB proto-oncogene, AP-1 transcription factor subunit)
- SOX4 (SRY-box transcription factor 4)
- AGPAT4 (1-acylglycerol-3-phosphate O-acyltransferase 4)
- TPM3 (tropomyosin 3)
- CALR (calreticulin)
- IGFBP3 (insulin like growth factor binding protein 3)
- ERGIC1 (endoplasmic reticulum-golgi intermediate compartment 1)
- EEF2 (eukaryotic translation elongation factor 2)
- CAPN2 (calpain 2)
- AFDN (afadin, adherens junction formation factor)
- B2M (beta-2-microglobulin)
- TPR (translocated promoter region, nuclear basket protein)
- AKAP9 (A-kinase anchoring protein 9)

Decreased expression (100):
- GAPDH (glyceraldehyde-3-phosphate dehydrogenase)
- PTGS2 (prostaglandin-endoperoxide synthase 2)
- NRG1 (neuregulin 1)
- NAMPT (nicotinamide phosphoribosyltransferase)
- CYP1B1 (cytochrome P450 family 1 subfamily B member 1)
- HSP90B1 (heat shock protein 90 beta family member 1)
- CANX (calnexin)
- FN1 (fibronectin 1)
- HSPA5 (heat shock protein family A (Hsp70) member 5)
- SQSTM1 (sequestosome 1)
- CXCL8 (C-X-C motif chemokine ligand 8)
- CENPF (centromere protein F)
- ITGA2 (integrin subunit alpha 2)
- ITGA1 (integrin subunit alpha 1)
- TMEM165 (transmembrane protein 165)
- NPM1 (nucleophosmin 1)
- AHR (aryl hydrocarbon receptor)
- TMEM263 (transmembrane protein 263)
- SYT1 (synaptotagmin 1)
- GOLT1B (golgi transport 1B)
- TFPI2 (tissue factor pathway inhibitor 2)
- LCORL (ligand dependent nuclear receptor corepressor like)
- RAB1A (RAB1A, member RAS oncogene family)
- RPS24 (ribosomal protein S24)
- CLTC (clathrin heavy chain)
- ASPM (assembly factor for spindle microtubules)
- IRAK3 (interleukin 1 receptor associated kinase 3)
- ARL6IP1 (ARL6 interacting reticulophagy regulator 1)
- UBC (ubiquitin C)
- ETNK1 (ethanolamine kinase 1)
- MRPS6 (mitochondrial ribosomal protein S6)
- IRF2BP2 (interferon regulatory factor 2 binding protein 2)
- LRMDA (leucine rich melanocyte differentiation associated)
- PDIA3 (protein disulfide isomerase family A member 3)
- BRAF (B-Raf proto-oncogene, serine/threonine kinase)
- SOX5 (SRY-box transcription factor 5)
- GFPT1 (glutamine--fructose-6-phosphate transaminase 1)
- LRRC23 (leucine rich repeat containing 23)
- NEK7 (NIMA related kinase 7)
- SCD (stearoyl-CoA desaturase)
- SOD2 (superoxide dismutase 2)
- WDR45B (WD repeat domain 45B)
- ZC3HAV1 (zinc finger CCCH-type containing, antiviral 1)
- ASH1L (ASH1 like histone lysine methyltransferase)
- S100A6 (S100 calcium binding protein A6)
- POLR2A (RNA polymerase II subunit A)
- AEBP2 (AE binding protein 2)
- CDCP1 (CUB domain containing protein 1)
- CNOT1 (CCR4-NOT transcription complex subunit 1)
- PLEKHA5 (pleckstrin homology domain containing A5)
- TPT1 (tumor protein, translationally-controlled 1)
- ARID4B (AT-rich interaction domain 4B)
- CALU (calumenin)
- DENND5B (DENN domain containing 5B)
- TRAM1 (translocation associated membrane protein 1)
- RHEB (Ras homolog, mTORC1 binding)
- TAS2R14 (taste 2 receptor member 14)
- CLINT1 (clathrin interactor 1)
- NCOA7 (nuclear receptor coactivator 7)
- DDX5 (DEAD-box helicase 5)
- MAP3K2 (mitogen-activated protein kinase kinase kinase 2)
- ZFR (zinc finger RNA binding protein)
- RPH3AL (rabphilin 3A like (without C2 domains))
- PLEKHB2 (pleckstrin homology domain containing B2)
- HIF1A (hypoxia inducible factor 1 subunit alpha)
- NPC1 (NPC intracellular cholesterol transporter 1)
- UHMK1 (U2AF homology motif kinase 1)
- SLC5A3 (solute carrier family 5 member 3)
- RLF (RLF zinc finger)
- SPDYA (speedy/RINGO cell cycle regulator family member A)
- STAT1 (signal transducer and activator of transcription 1)
- PPP1R15B (protein phosphatase 1 regulatory subunit 15B)
- UGDH (UDP-glucose 6-dehydrogenase)
- INTS6 (integrator complex subunit 6)
- COG5 (component of oligomeric golgi complex 5)
- CEP350 (centrosomal protein 350)
- RBMS3 (RNA binding motif single stranded interacting protein 3)
- CRK (CRK proto-oncogene, adaptor protein)
- FBN1 (fibrillin 1)
- TENT2 (terminal nucleotidyltransferase 2)
- RASSF8 (Ras association domain family member 8)
- CDC50A (cell division cycle 50 P4-ATPase accessory subunit A)
- WTAP (WT1 associated protein)
- DNM1L (dynamin 1L)
- MKLN1 (muskelin 1)
- YME1L1 (YME1 like 1 ATPase)
- GNB1 (G protein subunit beta 1)
- SMOX (spermine oxidase)
- RPS25 (ribosomal protein S25)
- GPR75-ASB3 (GPR75-ASB3 readthrough)
- SEC31A (SEC31 homolog A, COPII component)
- SLC25A37 (solute carrier family 25 member 37)
- ZFAND3 (zinc finger AN1-type containing 3)
- UBE2K (ubiquitin conjugating enzyme E2 K)
- ADAR (adenosine deaminase RNA specific)
- EIF3E (eukaryotic translation initiation factor 3 subunit E)
- UBQLN1 (ubiquilin 1)
- CAPZA1 (capping actin protein of muscle Z-line subunit alpha 1)
- TBL1XR1 (TBL1X/Y related 1)
- H3-3B (H3.3 histone B)
